Organism: Mus musculus
Source: Enrichr library RNA-Seq Disease Gene and Drug Signatures from GEO
Set type: genes differentially expressed between conditions of a GEO RNA-seq study
Resource: http://www.ncbi.nlm.nih.gov/geo/

Up-regulated or higher (497):
Bltp2, Bltp1, Creb5, 9930111J21Rik2, AC182748, Acadl, Aco2, Acta2, Actb, Actc1, Actg1, Actn1, Actn2, Actn4, Actr2, Actr3, Adam10, Adam19, Adamts1, Adamts9, Adgrl2, Adnp, Afdn, Ago2, Ahnak,
Akap12, Akap13, Aldoa, Alpk2, Ank3, Ankrd1, Ankrd11, Ankrd17, Anxa2, Anxa5, Ap2m1, Apc, Apoe, Arhgap29, Arhgef12, Arid1a, Ash1l, Atp1a1, Atp1b1, Atp5f1a, Atrx, AW822252, Baz1b, Birc6, Bmpr1a,
Bptf, Brwd1, Bsg, Cacna1c, Calr, Calu, Cand1, Canx, Caprin1, Casq1, Cavin2, Cbx5, Ccdc80, Ccnd2, Cct2, Cd164, Cdh2, Cemip2, Cenpe, Cenpf, Cep170, Cfl1, Chd2, Chd3, Chd4,
Ckap5, Clcn5, Clip1, Cltc, Cnot1, Col1a1, Col1a2, Col3a1, Col4a1, Col4a2, Col5a1, Col5a2, Crebbp, Ctla2a, Ctnna1, Ctnnb1, Ctsb, Nopchap1, Dag1, Dcbld2, Ddb1, Ddx3y, Ddx6, Dek, Dhx15,
Dhx9, Dlc1, Dnajc10, Dnajc13, Dnmt1, Dnmt3a, Dpysl2, Dpysl3, Dst, Dync1h1, Eef1a1, Eef1b2, Eef1g, Eef2, Eif1, Eif2s3y, Eif3c, Eif4g1, Eif4g2, Eif5, Eln, Eml4, Eno1, Ep400, Eprs1,
Fabp5, Fat1, Fat4, Fbln2, Fbln5, Fbn1, Fbn2, Fgd4, Flna, Flnb, Flnc, Fn1, Frmd4a, Fry, Fstl1, Fth1, Ftl1, Fus, Galnt1, Gapdh, Gask1b, Gja1, Glg1, Gm10163, Gm10259,
GM10717, GM10718, GM10719, GM10721, GM10800, GM10801, Gm14391, Gm15387, Gm15459, Gm15500, Gm17131, Gm17132, Gm21092, GM21738, GM21897, Gm28635, Gm37515, Gm42669, Gm42785, Gm42927, Gm43960, Gm45038, Gm4631, Gm6863, Gm7336,
Gnas, Gnb1, Golga4, Gpc3, Grb10, Gtf2i, H1f2, H2bc18, H3f3a, Hba-a2, Hba-x, Hbb-bs, Hbb-y, Hdlbp, Hectd1, Heg1, Herc1, H2ac18, Hk1, Hnrnpa3, Hnrnpab, Hnrnpf, Hnrnpl, Hnrnpr, Hnrnpu,
Hnrnpul2, Hsp90aa1, Hsp90ab1, Hsp90b1, Hspa4, Hspa5, Hspa8, Hspa9, Hspb7, Hspg2, Hsph1, Huwe1, Igf1r, Igf2, Igf2r, Iqgap1, Itga1, Itgav, Itgb1, Jmjd1c, Kalrn, Kat6a, Kdm5d, Kidins220, Kif26b,
Kif5b, Kmt2a, Kmt2c, Kmt2d, Kpnb1, Ktn1, Lama4, Lamb1, Lamc1, Lars2, Lbh, Ldha, Lgals1, Lmnb1, Loxl2, Lpp, Lrp1, Lrp6, Lrrc58, Lrrfip1, Ltbp1, Macf1, Map1b, Map3k20, Map4,
Map4k4, Marf1, Mb, Mcam, Mef2c, Mest, Mga, Mical2, Mical3, Mid1, Mki67, Mlec, Mmachc, Morf4l1, Morf4l2, Msn, mt-Atp6, mt-Co2, mt-Cytb, mt-Nd1, mt-Nd2, mt-Nd3, mt-Nd4, mt-Nd5, mt-Nd6,
Mtdh, Myadm, Mybpc3, Myh10, Myh7, Myh9, Myl2, Myl3, Myl6, Myo18b, Naa15, Nap1l1, Nav1, Ncam1, Ncapd2, Ncor1, Nedd4, Nexn, Nf1, Nfat5, Nfib, Nid2, Nipbl, Nisch, Noct,
Npm1, Nrk, Nrp1, Nrp2, Nsd1, Nsd2, Nucks1, Nucleolin, Numa1, Obscn, Ogdh, Osbpl8, Oxct1, P4ha1, P4hb, Pabpc1, Pafah1b1, Pak2, Pakap, Palld, Pbrm1, Pcbp2, Pcm1, Pde3a,
Pdia3, Pdia6, Pdk1, Pdlim3, Pds5a, Pds5b, Pecam1, Peg10, Peg3, Pfkl, Pfkp, Pgam1, Pgk1, Phip, Picalm, Pign, Pkm, Plk2, Plxnb2, Polr2a, Postn, Ppia, Ppp1cb, Ppp1r12a, Ppp1r12b,
Ppp2r2a, Prkar1a, Prpf8, Prrc2a, Prrc2c, Psap, Ptp4a2, Ptprs, Pxdn, Qser1, Rab14, Rad21, Rai14, Ranbp2, Raph1, Rbbp4, Rhoa, Rlim, Rock2, Rpl10, Rpl13, Rpl15, Rpl17, Rpl19, Rpl21,
Rpl22, Rpl23, Rpl23a, Rpl26, Rpl3, Rpl3-ps1, Rpl34-ps1, Rpl36a, Rpl4, Rpl6, Rpl7, Rplp0, Rplp1, Rplp2, Rps12l1, Rps15, Rps2, Rps23-ps1, Rps24, Rps3, Rps3a1, Rps4x, Rps6, Rps6ka3, Rps7,
Rpsa-ps10, Rrbp1, Rrm1, Ryr2, Scaf11, Scd2, Serpinh1, Set, Setd2, Sf3b1, Sf3b3, Sfpq, Skil, Slc25a4, Slc2a1, Slc38a6, Slc8a1, Slit2, Slk, Smarca4, Smarcc1, Smc2, Smc4, Smg1, Son,
Sorbs2, Spag9, Sparc, Sptan1, Sptbn1, Srrm2, Ssh2, Ssr3, Ssrp1, Stag2, Stt3a, Sulf2, Supt16, Svil, Syne2, Tanc2, Tbx20, Tcp1, Tead1, Tek, Tgm2, Thbs1, Tln1, Tmcc1, Tmem72,
Tmpo, Tmsb10, Tnc, Tnks2, Tnni1, Tnnt1, Top2a, Tpi1, Tpm1, Tpr, Tpt1, Tpt1-ps3, Trim55, Trio, Trip12, Trrap, Ttc3, Tuba1b, Tubb5, Tut4, U2surp, Ubc, Ubr4, Ubr5, Usp34,
Usp7, Usp9x, Utrn, Uty, Vcl, Vcp, Vdac1, Vdac2, Vim, Vps13d, Wdfy3, Wdr1, Wdr26, Wnk1, Xpo1, Ybx1, Ywhab, Ywhae, Ywhaz, Zc3h11a, Zeb2, Zfp106, Zfp292

Down-regulated or lower (497):
Rps13-ps1, Sptssa, Mpc2, Eif4e, Prpf38b, Rpl15-ps3, Timp2, Myl1, Mpc1, Btf3l4, Myoz2, Fgl2, Cgnl1, Nsa2, Rnasel, Pcdhb14, Crp, Corin, Lrrc75b, Xirp2, Crot, Laptm4a, Aif1l, Slc7a14, Pgam2,
Rpl15-ps6, Arglu1, Tfpi, Pde3b, Rhou, Dynlt1b, Bex4, Pcnp, Reep5, Fbxo32, R3hcc1, Txnip, Fbxl3, Rbpj-ps3, Psip1, Yipf6, Col18a1, Smarca2, Polr3gl, Strip2, Atp6v1f, Eif2s3x, Ssbp1, Smad6, Hmgb3,
Tceal8, Gm4322, Thoc7, Ythdc1, Bclaf1, Add3, Arl5a, Ndufc1, Gng5, Dsc2, Acot13, Sap18, Gm14292, Enpp2, Dpt, Rbm25, Rad23b, Fgf12, Rnps1-ps, Hnrnph1, Inpp4b, Gimap4, Gm3512, Col13a1, Echdc1,
Col23a1, Gm8797, Tomm20, Erg, Zfp760, Pnisr, Btn1a1, Coxfa4, Cers4, Cfh, Psmd14, Efnb2, Aspn, Uba52, Sesn3, Sned1, Papss2, Mybphl, Nsg1, Nfe2l1, mt-Nd4l, Plvap, Cops4, Pcdhgb5, Atp5pd,
Igfbp4, Pde1c, Bud31, Erhrt-ps, Ypel5, Sspn, Irf6, Clca3a1, Tspyl1, H1f5, Fgfr2, Nherf2, Acat2, Epha4, Clk1, Stard10, Cd36, Glcci1, Heph, Gm38393, Smoc1, mt-Co1, Ckm, Gsg1l, Msi2,
Tpm2, Cox5b, Smtnl2, Mxd4, Baz2b, Gprin3, Nrep, H2bc3, Zfta, Scn5a, H2bc8, Zfp991, Ramac, F2r, Rtraf, Itga6, Entpd5, Gm9531, Myl7, Gm4735, Atp5pb, Cycs, N4bp2l2, Kcnh7, mt-Co3,
Rasgef1b, Gm3005, Pdk4, Retreg1, Myzap, Hnrnpa2b1, Itgb1bp2, Rpl27, Ociad1, Atp5mg, Mecom, Rps27l, Dkk3, Slc39a8, Smpx, Gm10052, Zfp945, Hopx, Kdm6a, Sarnp, Rnf139, Bmp5, Rps29, Txlnb, Adamts6,
Clk4, Rps7-ps3, Ptn, RP23-74O12, Capza1-ps1, Dynlt3, Pcp4l1, Gm37102, Gm29216, Acaa2, Pdgfra, Gm20430, Tmem252, Prkag2, Tm2d1, Trdn, Kcnj3, Gm5835, Hdgfl3, Psd3, Rps2-ps10, Ldb3, Unc13b, Grk3, Casd1,
Snapin, Cacna2d2, Ackr3, Ift74, Gm8281, Ptms, Slitrk4, Cep15, Gm3468, Gtsf1, Dnajc8, Mdk, Uqcrb, RP24-560O24, Shisa2, Emc2, D3Ertd751e, Cyria, Zranb2, Srsf2, Crebrf, Col9a1, Herc3, Vbp1, Ints7,
Cacybp, Kdg4, Hmga1b, Paip2, Cped1, Gm5436, Lamp2, Ptpn4, Cpe, Gja5, Selenot, Prss35, Gm2237, Lrrc39, Ndufv2, Gm3636, Gm28661, Zfp606, Nipal4, Zfp617, Zbtb44, Fam50a, Mrpl42, Cirbp, Rabgap1l,
Gpcpd1, Bex1, Rnf115, Rps6ka2, Myl4, Mmrn2, Golm2, Gm28439, Rpl14, Tro, Bgn, Hmgn2, Gm20716, Lum, Nppb, Cacnb2, mt-Atp8, Psma4, Gm3020, Lsamp, F8, Rps12-ps3, Mfap1b, Prdx1, Ubb,
Calm2, H3f3b, Myh7b, Snrpb2, B3gnt5, Rpl31-ps8, Myh6, Gls, Zfp992, Gm10409, Rps13, Itgb8, Arhgef3, Tinagl1, Sox5, Dpy30, Etnk1, Pyurf, Ebf1, Cnn1, Guf1, Smim30, Erbb4, Rspo3, Mtrnr2l7,
Fkbp3, Tia1, Bche, Acyp2, Tmem168, Rpl29, Tnnt2, Rnf207, Sar1b, Aqp1, Mrpl12, Gpr85, Eid1, Kat2b, Phc3, Fhip1b, Igfbp5, Ndufc2, Mlf1, Gabarap, Ivns1abp, Cdc37, Snrnp70, Igfbp7, Nr2f1,
Prdx4, Ube2e3, Clec14a, Slc24a2, Manea, Klhl4, Sdhd, Tbx5, Gpr22, Gm13394, Sod2, Pam, Thrap3, Slc16a12, Cbx3-ps6, Sh3bgr, Btbd1, Nrap, Snrpf, Scfd1, Gm3002, Plekha7, Trp53inp1, Rps16-ps2, Abca8a,
Chchd3, Vamp7, Cmya5, Rpl15-ps2, Pttg1, S2bpcox16, Rpl39-ps1, Fgfr1op2, Nop10, Ywhaq, Cdkn1c, Myo6, Epha7, Angpt1, Gm2026, Hnrnpdl, Or51ab3, Kcnj5, Gm10241, Lgr4, Pdcl, Suclg2, Hif3a, Ppp1r14c, Irx5,
Ndufb4, Rab2a, Palm, Pbdc1, Klhl41, Tmx4, Plxnc1, Npr3, Sccpdh, Arrdc3, Ogt, Tmem69, Slc22a23, Bace2, Sub1, C9orf72, Cfdp1, Casq2, Prex2, Slc38a4, Ddx3x, Ecm2, Hacd3, Styxl2, Gm21596,
Ryr3, Nlrp10, Pnn, Lmntd1, Hadh, AU022252, Mturn, Rhoq, Gm28438, Rgs3, Rps23, Slc30a4, Sap30, Fabp3, Ccn4, Rbfox2, Mrpl50, Klhl24, Luc7l3, Col4a5, Pgm5, Cox7b, Chtop, Ndufa12, Cdc37l1,
Tmem181a, Nnat, Yae1d1, Orc4, Psma3, Nnt, Serinc1, Nudt3, Pkhd1l1, Ndrg2, Ndufs6, Slc25a3, Srsf3, Mrpl1, Ntn4, Rab6a, Wsb1, Oaz2, Nudt4, Rbm24, Dync1li2, Mff, Il6st, Atp5me, Ctsk,
Sh3bgrl, Cox6a2, Scn7a, Dpp4, Ofd1, Rps27rt, Hmgcs2, Tgfbr3, Smyd1, Pcmtd2, Rps27, Tnni3, Arhgap28, Robo2, Tmem65, Pcdhb19, Ppip5k2, Irx4, Taf1d, Ppp1r3a, H2ac4, Vdac3, Nppa, Uqcrh, Cd93,
Ttn, Rps16, Htatsf1, Pirt, Csgalnact1, Ube2n, Gm8355, Rps2-ps13, Arhgef5, Atp5mc2, Perp, Kpna2, Gm28042, Uqcc2, Tecrl, Acvr1c, Mgp, Mypn, Rbm3, Pln, Rpl34, Arrdc4

Gene list: Brg1 Heart (cardiac cushion) conditional Knockout GSE67786
Study: GSE67786
